Organism: Homo sapiens
Source: Harmonizome dataset NIBR DRUG-seq U2OS MoA Box Gene Expression Profiles
Set type: drug perturbation
Association: gene-drug perturbation associations by differential expression of gene following drug perturbation
Measurement: gene expression by RNA-seq

Increased expression (27):
- TIMM8B (translocase of inner mitochondrial membrane 8 homolog B)
- RPL36A-HNRNPH2 (RPL36A-HNRNPH2 readthrough)
- RPL11 (ribosomal protein L11)
- ATP5F1E (ATP synthase F1 subunit epsilon)
- VAPA (VAMP associated protein A)
- NDUFB9 (NADH:ubiquinone oxidoreductase subunit B9)
- UBB (ubiquitin B)
- RPL34 (ribosomal protein L34)
- ATP5MF (ATP synthase membrane subunit f)
- LDHB (lactate dehydrogenase B)
- RPS18 (ribosomal protein S18)
- COX7C (cytochrome c oxidase subunit 7C)
- ERVW-1 (endogenous retrovirus group W member 1, envelope)
- RPS16 (ribosomal protein S16)
- ZNF90 (zinc finger protein 90)
- TMSB10 (thymosin beta 10)
- RPL19 (ribosomal protein L19)
- RPL36AL (ribosomal protein L36a like)
- FAU (FAU ubiquitin like and ribosomal protein S30 fusion)
- UQCRQ (ubiquinol-cytochrome c reductase complex III subunit VII)
- NDUFA6 (NADH:ubiquinone oxidoreductase subunit A6)
- MYL12B (myosin light chain 12B)
- CDKN3 (cyclin dependent kinase inhibitor 3)
- DYNLL1 (dynein light chain LC8-type 1)
- RPS15A (ribosomal protein S15a)
- RPL26 (ribosomal protein L26)
- RPS17 (ribosomal protein S17)

Decreased expression (17):
POTEF ALDH16A1 SIRT6 TATDN2 TK1 GREM1 PIDD1 PLCD1 VPS72 APLP1 FUS DNMT1 SF3B3 PLOD3 OS9 HNRNPF PKM

Set: AC-42-SI74_0.01uM
Dose=0.01uM, 1H-1,2,3-benzotriazol-1-yl N,N-dimethylcarbamate, Triacylglycerol Lipase (Hormone-Sensitive Lipase) Inhibitors targeting LIPC, LIPE, LIPG, LIPF (Novartis, 3250344)
Link: https://pubchem.ncbi.nlm.nih.gov/compound/3250344
